COQ4
Homo sapiens, CM4AI KOLF21J CRISPRi Gene Perturbation Atlas, Harmonizome

Up-regulated genes (278):
AANAT ACE2 ACTL10 ACTR3C ACYP2 ADGRE3 AGR2 AHSG AKAP12 ALDH8A1 ANKS4B ANXA1 ANXA8 APOE ARCN1 ARPC5 ASAP1 ATMIN B3GNT2 B4GALNT1 BSND BTBD16 BTN2A1 BTNL8 C16orf78
C17orf100 C18orf32 C19orf67 C1QTNF3 C8orf48 CATSPER3 CBLN3 CCDC122 CD200R1 CEACAM16 CEACAM5 CEBPZ CERKL CFAP184 CFAP45 CHMP4A CIAO2B CLEC18C CNNM2 CNR1 COL13A1 COL19A1 CREB3L3 CRHR1 CST1
CST9 CTRB1 CTRC CXCR4 CYP24A1 CYP2C18 CYP2J2 CYP3A4 DDX10 DLK2 DRC11L DSG1 DYNC2I1 EDN1 EEF1A1 EIF1 EIF4A1 ELAPOR1 ELOVL3 ELP3 EMID1 EOMES ERAS ERFE ESYT2
EXOC3L1 FAM81B FETUB FMO5 FN1 FOLR1 FTL FZD9 GAL GALC GALNTL5 GARIN1A GATA1 GDF9 GFI1 GMCL2 GMFG GPD1 GPRC5A GPRC6A GRIN1 GTF2B GYS2 H4C15 HAL
HAX1 HBA2 HBE1 HEPACAM HLF HMX1 HOMER2 HRH4 HS6ST3 HTR3E IFI30 IGF2BP3 KCNA6 KCNS1 KIAA1755 KLK12 KLK6 KRT15 LDHB LMOD2 LOC124903372 LPA LRRC1 LRRC2 LRRC25
LRRC63 LRRC72 LSM12 MAPK6 MAS1 MB MESP1 MINDY4B MLYCD MORN5 MYH4 MYH7 NCDN NCF4 NDUFB3 NECAB1 NFILZ NGB NLRP3 NOB1 NOVA1 NPC1L1 NPPB NR1H3 NSA2
NTHL1 OAF ODAD3 OLIG1 OLIG2 OTOL1 OTOP2 P3H3 P4HA1 PARVB PAX6 PCDH8 PCDHGC4 PDCD2L PDE6A PDXDC1 PGAM4 PHF1 PITX1 PLVAP PNLIPRP1 PNLIPRP2 POFUT4 POTEF POU4F1
PPP1R14C PRB3 PROP1 PRSS38 PRSS41 PRSS56 PSAT1 PSMA7 PTGER2 PTGER4 PTGS1 PTPN14 RAB7B RAET1G RANBP3L RASAL1 RBM15 RBM17 RHOB RIIAD1 ROPN1L RPL10 RPL12 RPL18A RPL19
RPL23 RPL24 RPL27 RPL7A RPLP0 RPS15 RPS18 RPS20 RPS24 RPS4X RPS5 RRP8 RSPH10B RTL8C RUFY4 SAA1 SCG5 SCML4 SCNN1G SDHB SERF1A SERPINA11 SERPIND1 SH3PXD2B SHROOM3
SKOR2 SLC15A1 SLC22A16 SLC23A3 SLC30A1 SLC3A1 SLC52A1 SLC5A11 SLC7A5 SMIM35 SPDYE9 SPINK9 SPSB3 ST18 SYN3 TACR2 TAS2R7 TBC1D28 TBPL2 TCAF2 TCEA1 TCEA2 TEX35 TEX36 TFPI2
TGFA TMA16 TMEM177 TMEM186 TMEM233 TMEM40 TMEM95 TMF1 TP53RK TRPM2 TSC22D4 TSPYL5 TSSK4 TWIST1 UCKL1 UNC93A UST VARS1 VIPR2 VLDLR VPS11 VSIG10L XKR4 ZMAT2 ZMYND15
ZNF548 ZNF556 ZNF831
